Gene set: CPC011 PC3 24H-methyltestosterone-10.0
Species: Homo sapiens
Database: Enrichr library LINCS L1000 Chem Pert
Set type: genes differentially expressed after treatment with a drug or compound
Resource: https://clue.io/

Up-regulated or higher (25):
PTMA AKR1C3 WNT7A REEP4 TAF1A BDH2 PKLR CCHCR1 LGI2 CACNG5 DTNB P4HA2 SLC27A3 PIGF EMC7 OGFRL1 ITM2B CUL9 WSB2 ATG4A DYRK1B KIF18B CDKN2D AKT1 RAD50

Down-regulated or lower (21):
- ACO2 (aconitase 2)
- AMD1 (adenosylmethionine decarboxylase 1)
- ATXN7L1 (ataxin 7 like 1)
- CASKIN2 (CASK interacting protein 2)
- CEP97 (centrosomal protein 97)
- CES3 (carboxylesterase 3)
- CHN2 (chimerin 2)
- CRYZ (crystallin zeta)
- DICER1 (dicer 1, ribonuclease III)
- DUSP3 (dual specificity phosphatase 3)
- EHD2 (EH domain containing 2)
- FERMT2 (FERM domain containing kindlin 2)
- GABRA4 (gamma-aminobutyric acid type A receptor subunit alpha4)
- HSPH1 (heat shock protein family H (Hsp110) member 1)
- IGHM (immunoglobulin heavy constant mu)
- KCNQ3 (potassium voltage-gated channel subfamily Q member 3)
- LSR (lipolysis stimulated lipoprotein receptor)
- MELK (maternal embryonic leucine zipper kinase)
- MYL9 (myosin light chain 9)
- RUVBL1 (RuvB like AAA ATPase 1)
- ZNF862 (zinc finger protein 862)
